# pimecrolimus DB00337 human GSE32473 sample 2574

Organism: Homo sapiens
Source: Enrichr library Drug Perturbations from GEO
Set type: genes differentially expressed after treatment with a drug or compound
Resource: http://www.ncbi.nlm.nih.gov/geo/

Up-regulated or higher (350):
SLURP1, FLG2, TMA7, CAV1, KLK10, ELOVL1, RPL7A, MYCBP2, SELENOP, HSP90AB1, SRP14, ARHGDIB, DMKN, CTSV, SERINC1, CHP2, TOMM7, PAM, CCL18, UBE2E1, SNHG6, SEC11A, HBB, ALDH3A2, TIMP3,
KRT27, CREG1, FTH1P5, TGFBR2, ZBTB16, SF3B1, MXI1, ID3, ZNF185, PIP, TCEAL4, PRR9, RPL22L1, TAGLN2, UBA52, FLG, CNFN, RAB13, LCE2B, ARG1, PPIB, MMP1, TMBIM4, MIF, SERPING1,
TPPP3, COL17A1, KRT25, ADIRF, IGK, EIF4B, PSAT1, RPL13A, ASPRV1, TSPAN8, RPS7, CD63, RHOA, EIF4H, PPP1CC, PAN3, CHCHD2, F13A1, RPLP0P6, KRT80, KLK5, LAMTOR4, PTTG1IP, LGALS1, GOLGA8A,
DCTN3, RNASEK, ENO1, PRXL2A, RPL15, VCAN, LAPTM5, RPL13AP6, MT1HL1, TCHH, HLA-DRB5, SYNE3, PSMC3, SPCS2P4, AKR1C2, OST4, RPL30, DSC1, VIM, TSPO, DAPL1, MALL, GOLGA8B, RPL36A, FAM8A1,
GPNMB, ID2, FTL, GABARAP, RPL31, GABARAPL2, APEX1, MT1X, SLPI, RPS8, RPL4, CSTB, HSPA2, ARPC2, CCDC80, FKBP5, RPS13, HLA-DRB1, COL15A1, ROBO1, DEGS1, RPS6, PCBP1, SERPINF1, RNASE1,
TRIM29, SELENOW, TMSB4X, DSP, POLR2J, CXCL14, VAMP8, ATP5MG, MAMDC2, IRS2, HLA-DRA, AQP1, CD99, DSG1, DSTN, RPL8, SACM1L, LGALSL, HERPUD1, PPP1R14C, H3-3B, PLS3, RPL24, MT1E, SCGB1D2,
TGM1, SBSN, AZGP1, IFITM2, COL6A3, MAL2, IL20RB, UBL3, FTH1, GBA1LP, CTSH, LDHB, GOLGA8H, NPC2, LAPTM4A, RPL36, CTNNBIP1, KRT71, TPSAB1, MUCL1, SPRR1B, C1orf198, COL4A1, AHNAK2, KRT6A,
P4HB, BEX3, CFHR1, SRSF5, OAZ1, RAB6C, LORICRIN, CALM2, AIDA, NSA2, SULF2, NMU, PI3, LOC100507273, COL1A2, NBPF11, LY6G6C, RPL35A, SNRPD2, HEBP2, BNIP3L, RPS3, MT1H, IGFBP6, LCE3D,
TCEAL9, IGHG2, LOC100133583, COX7C, KRTDAP, RPL19, GPR15LG, PHB2, SPINK5, ARPC1A, LOC100505937, FBLN5, RPL11, RACK1, KRT17, HLA-DQA1, SNX3, LCE1B, IDE, GSTP1, CTSK, SLC25A46, CAPNS1, CALML5, SDCBP,
GAPDH, APP, DPYSL2, RPL29, PDCD6IP, ADD3, CLIC3, C1S, MT2A, BPIFC, TOMM20, WIF1, CFH, CRCT1, CAPNS2, GDI2, SLC38A2, GLO1, RPS14, PLPP3, UFC1, HTRA1, RPS19, HOPX, ANXA2P2,
TIMP1, CRYAB, DHCR24, GLTP, H1-0, TSC22D3, PRPF8, PABPC3, PARK7, RPS26, CST6, DCN, ZFAS1, NBPF14, SPRR1A, TMEM230, RPL26, S100A4, KRT15, THBS2, PLP2, NCOA4, TIMP2, RPL12, PLBD1,
KRT31, SOD1, CD59, UBC, COMP, SHLD2, APOD, PRRX1, KRT23, SERPINE2, RPS9, TGFBI, PLA2G2A, RPS4Y1, BLMH, BCL6, LAMC1, TPSB2, PFDN5, MTPN, SGK3, RPL35, HBA1, ARL6IP5, CYAT1,
CAPN2, CTHRC1, NBPF15, RPS5, S100A10, SPARCL1, KRT6B, MGP, AADACL2, C19orf33, FABP5, GTF2IP1, PAIP2, OGT, FCER1A, YBX1, IGFBP4, HLA-DMB, ECM1, SPARC, EIF2S2, PTGES3, PLPP1, PPL, CHRDL1,
GJB6, PSMA1, PRDX1, KRT77, PSAP, FXYD3, LOC100509635, S100A6, ANXA5, FIS1, C12orf57, WFDC5, EEF1G, SCGB2A2, SSR2, TXNIP, PLTP, DDX1, RPS3A, SCARA5, RPS14P3, MAFB, ATOSA, KRT9, CYBRD1

Down-regulated or lower (250):
ACTG1, ADAR, AHR, ALDH9A1, ANXA8, AQP3, ARPC5L, ATF4, ATP1B3, ATP5F1E, ATP5ME, B2M, BRD2, BZW2, CA2, CBR3, CCDC152, CCL19, CCL2, CD24, CD44, CD47, CD55, CDH3, CEBPA,
CEBPB, CFL1, CHI3L2, CHSY1, CKMT1A, CLIC1, CMBL, CMPK2, COL16A1, COX7A2, COX8A, CRABP2, CSNK1A1, CSTA, CTSC, CXADR, CXCL10, DCAF6, DDX21, DEFB4A, DSC3, DSG3, DUOX1, DUSP7, DYNLL1,
EEF1A1, EEF1D, EHF, EIF4A3, EMP1, EMP2, EPHA2, EPPK1, FAM110C, FGFBP1, GCH1, GFUS, GGCT, GJA1, GJB2, GNA15, GNG12, GRHL3, GTF2H3, H3P6, HAS3, HDGF, HIF1A, HLA-A, HLA-C,
HLA-DRB3, HLA-E, HLA-G, HMGCR, HNRNPA1, HNRNPA1P10, HNRNPA3, HRAS, HSP90AA1, HSPA1B, IER2, IER3, IER5, IFI16, IFI6, IFIT1, IFIT3, IGFBP3, IL36G, INPP1, IRF2BPL, ISG15, IVL, JUNB, JUND,
JUP, KLF10, KLF5, KRT1, KRT10, KRT14, KRT16, KRT2, KRT5, KTN1, LAP3, LGALS7B, LMNA, LRRFIP1, LTF, LUM, LY6D, LYPD3, MALAT1, MAPK6, METRNL, MKNK2, MMP12, MRFAP1, MT-ATP6,
MT-CO1, MT-CO2, MT-ND2, MT-ND3, MT-ND4, MX1, MYADM, NACA4P, NDEL1, NDRG1, NDUFB9, NDUFS6, NELL2, NFIC, NFKBIA, NMI, NOD2, NOP58, NPIPB5, ODC1, OLFM4, PAK6, PARP12, PDLIM1, PDZK1IP1,
PIM3, PITPNB, PMS2P9, POLB, POSTN, PPIA, PPP1R3C, PPP4R1, PRAG1, PRR11, PRSS53, PSMA4, PSMA6, PSME2, PTMA, PTMAP5, PUF60, RAB24, RAN, RARS1, RASGRP1, RNF144B, RNF149, RNF19A, RPL21,
RPL23A, RPL27, RPL28, RPL37A, RPL39, RPL41, RPLP0, RPLP2, RPS11, RPS16, RPS18, RPS2, RPS23, RPS29, RPS4X, RRAGC, RTN4, S100A11, S100A2, S100A7, S100A7A, S100A8, S100A9, SARAF, SCO2,
SDR16C5, SEM1, SEMA4B, SEPTIN9, SERINC5, SERPINB13, SERPINB3, SERPINB4, SERPINB5, SFN, SGK1, SLC16A14, SLC25A5, SOX7, SRRM2, SRSF2, ST14, STAT3, SUSD6, TACSTD2, TAP1, TAX1BP3, TNFRSF1A, TNFSF10, TPT1,
TRIM28, TUBA1A, TUBA1B, TUBA1C, TUBA4A, TUBB2A, TUBB4B, TUBB6, TXN, TYMP, TYRP1, UAP1, VCAM1, VDAC2, VEGFA, VPS51, XIST, YBX3, ZC3H12A, ZDHHC11, ZFP36, ZFP36L2, ZG16B, ZNF160, ZNF721

Study: GSE32473
